LJP006 A549 24H-CGP-60474-0.37
Homo sapiens, Enrichr library LINCS L1000 Chem Pert

Set type: genes differentially expressed after treatment with a drug or compound
Resource: https://clue.io/

Up-regulated or higher (167):
FLT1, FOSB, GPR183, ASPN, SELENOP, BEX1, PBLD, MS4A4A, AIF1, CD302, BHLHE40, COL11A1, FMO2, CFI, GSTA1, BHLHE41, FGFR3, JAM2, PXDN, TM4SF1, ANPEP, TF, CPM, IDS, PLA2G2A,
IFITM2, BST2, FOS, H1-2, SERPING1, MXRA7, MT1E, SLPI, CPB1, MDFIC, HGF, FOLR1, CAV2, PLAT, RGS5, SCD5, MAGEA3, PRSS21, ITM2A, AMFR, TIAM1, ADAMTS1, CYBRD1, SEPTIN6, SERPINA3,
DCN, ADGRF5, F8, MYLK, VDAC1, IFIT2, SMARCA4, MAN1C1, IFITM3, MT1F, MT1M, STC1, JADE2, PLAGL1, SERPINA5, MAPT, RCAN1, VAT1, ADH1B, F13A1, SPATS2L, CERS2, AXL, CFB, PEG3,
TKTL1, TMEM47, ISG15, OLR1, NR4A2, FBLN1, TMSB15A, GUCY1A1, C7, MGP, GUSBP3, DST, PROS1, EGR3, ADA2, CCN1, IFI44L, AOX1, LUM, ENPP2, CLEC2B, MARCO, TSPAN13, ADIRF, RARRES1,
MAN1A1, SYT1, AQP1, CASP10, TIMP3, SERPINF1, MAGEA6, KCNMA1, NID2, RARRES2, MAGEA12, EPCAM, AOC1, ADD3, ATF3, FRZB, RSAD2, ALDH5A1, PENK, NELL2, GPR37, VSIG4, PCSK6, COL3A1, KRT19,
AGTR1, EGR1, COL1A2, PODXL, GATA2, TMEM45A, TFPI, PRDX2, NID1, ASAH1, IFITM1, C3AR1, RBP1, DYNLT3, SLC1A1, LAMP1, FXYD5, FEZ1, COL6A3, SOCS3, NMU, TNFSF10, HEG1, ECM2, C3,
OGFOD3, FRY, TSPAN7, TSPAN8, GSTM3, PECAM1, CDKN1C, VNN1, YWHAE, GPM6A, DLK1, IFI6, COLEC11, GATM, IFIT1, CPVL, IGFBP7

Down-regulated or lower (67):
AURKA, TACC2, HMOX1, EPHB3, CIAO3, NR3C1, AXIN1, DLGAP5, CYP1B1, MELK, CSNK1D, GRB10, GPX2, CA12, XBP1, ADGRG2, S100P, PCNA, SNRPB, CANT1, FBL, TSKU, H2AX, TXLNA, HSPA1A,
MRPS12, CEBPB, NOP16, DKK1, PIP4K2B, HSPA8, HMGCS1, HNRNPA1, BAG3, ATP1B1, BTG1, CDCA4, DNAJB1, MRPS2, ALDH3A1, ALDH3A2, DDIT4, CCNA2, CDC42EP4, HSPH1, RNPS1, NOP56, TOMM70, MYO10, TLE1,
LRP4, GRWD1, CTBP2, NUP62, RGS2, ASPM, USP7, RAB4A, GINS1, H1-0, SMAD3, CDC20, CXCL14, CDC25B, USP22, RAE1, KEAP1
